Organism: Homo sapiens
Source: Harmonizome dataset NIBR DRUG-seq U2OS MoA Box Gene Expression Profiles
Set type: drug perturbation
Association: gene-drug perturbation associations by differential expression of gene following drug perturbation
Measurement: gene expression by RNA-seq

Increased expression (1):
RPLP2

Set: AA-70-DH87_0.01uM
Dose=0.01uM, Laduviglusib, Glycogen Synthase Kinase 3 (GSK-3) Inhibitors targeting GSK3A, GSK3B (Novartis, 9956119)
Link: https://pubchem.ncbi.nlm.nih.gov/compound/9956119
